Set: LJP008 A549 24H-(+)-JQ1-3.33
Species: Homo sapiens
Database: Enrichr library LINCS L1000 Chem Pert
Set type: genes differentially expressed after treatment with a drug or compound
Resource: https://clue.io/

Up-regulated or higher (27):
ADI1, AKR7A2, CALM1, CCDC85B, CDC50B, CENPE, CIRBP, COL11A1, CPA3, CSTA, DCN, DUSP14, EZR, GPNMB, H2AC6, H2BC12, H2BC8, KRT5, LCN2, MMP12, PABPC4, PAPSS1, RAB11FIP1, S100A2, S100A8,
SCGB2A2, SPAG4

Down-regulated or lower (77):
ALDH1A2, ANPEP, ARL4C, ATF1, BEX3, BICC1, C5, CA12, CCL2, CEACAM5, CEACAM6, CMAHP, COL4A1, COL4A2, CP, CPM, CRIM1, CRYZ, CXCL14, CXCL5, DPYD, EDN1, FGA, FGB, FGG,
FLRT3, FXYD2, GDF15, GLRX, GUCY1B1, HMOX1, HOPX, IGFBP2, IGFBP3, IGFBP4, IQGAP2, KRT18, KRT8, LRRC41, LY6E, MEIS2, NETO2, NNMT, NPY, NRIP1, NRP1, PDE4B, PDLIM5, PLAAT4, PLOD2,
PNMA2, POLE2, POSTN, PPARG, PRSS23, PTGER4, PTGS2, PYCR1, RAP1GAP, RASGRP1, RBPMS, RGS2, SEZ6L2, SGCE, SLC3A1, SLC4A4, SNAP25, SPRY1, SST, ST3GAL5, TFPI, TFPI2, TM4SF1, TPM1, VAV3,
VCAN, WT1
